# CRCGN010_HEPG2_24H:H15

Organism: Homo sapiens
Source: Harmonizome dataset Carcinogenome Chemical Perturbation Carcinogenicity Signatures
Set type: small molecule perturbation
Association: gene-small molecule perturbation associations by differential expression of gene following small molecule perturbation
Measurement: gene expression by L1000 assay

chlorendic acid 9.95 um perturbation at 24 h in HEPG2 (Carcinogenome)

Increased expression (115):
- CSK (C-terminal Src kinase)
- LCN2 (lipocalin 2)
- C2CD2 (C2 calcium dependent domain containing 2)
- CXCL2 (C-X-C motif chemokine ligand 2)
- MAPKAPK5 (MAPK activated protein kinase 5)
- ANO10 (anoctamin 10)
- NMU (neuromedin U)
- GFOD1 (Gfo/Idh/MocA-like oxidoreductase domain containing 1)
- EDN1 (endothelin 1)
- CBR1 (carbonyl reductase 1)
- ABHD4 (abhydrolase domain containing 4, N-acyl phospholipase B)
- ETS1 (ETS proto-oncogene 1, transcription factor)
- BZW2 (basic leucine zipper and W2 domains 2)
- NR1H2 (nuclear receptor subfamily 1 group H member 2)
- EPHB2 (EPH receptor B2)
- AGL (amylo-alpha-1,6-glucosidase and 4-alpha-glucanotransferase)
- PTGS2 (prostaglandin-endoperoxide synthase 2)
- ZBTB35 (zinc finger and BTB domain containing 35)
- TIAM1 (TIAM Rac1 associated GEF 1)
- AXIN1 (axin 1)
- ZNF589 (zinc finger protein 589)
- H2BC12 (H2B clustered histone 12)
- RXYLT1 (ribitol xylosyltransferase 1)
- NUDT9 (nudix hydrolase 9)
- KCNK1 (potassium two pore domain channel subfamily K member 1)
- CASP10 (caspase 10)
- MCM3 (minichromosome maintenance complex component 3)
- SCYL3 (SCY1 like pseudokinase 3)
- RRS1 (regulator of ribosome synthesis 1)
- AMDHD2 (amidohydrolase domain containing 2)
- MCUR1 (mitochondrial calcium uniporter regulator 1)
- PHKA1 (phosphorylase kinase regulatory subunit alpha 1)
- MAP7 (microtubule associated protein 7)
- UBE2A (ubiquitin conjugating enzyme E2 A)
- SKIC2 (SKI2 subunit of superkiller complex)
- TSPAN6 (tetraspanin 6)
- CBR3 (carbonyl reductase 3)
- FZD7 (frizzled class receptor 7)
- NUCB2 (nucleobindin 2)
- INSIG1 (insulin induced gene 1)
- GATA3 (GATA binding protein 3)
- RRAGA (Ras related GTP binding A)
- MBOAT7 (membrane bound acylglycerophosphatidylinositol O-acyltransferase MBOAT7)
- PCDH8 (protocadherin 8)
- ICAM1 (intercellular adhesion molecule 1)
- SSBP2 (single stranded DNA binding protein 2)
- ADAM10 (ADAM metallopeptidase domain 10)
- NYNRIN (NYN domain and retroviral integrase containing)
- NFATC4 (nuclear factor of activated T cells 4)
- EFS (embryonal Fyn-associated substrate)
- GDF10 (growth differentiation factor 10)
- ASH2L (ASH2 like, histone lysine methyltransferase complex subunit)
- BBLN (bublin coiled coil protein)
- GARRE1 (granule associated Rac and RHOG effector 1)
- PHKG1 (phosphorylase kinase catalytic subunit gamma 1)
- PLA2G2A (phospholipase A2 group IIA)
- TCHH (trichohyalin)
- UNC13D (unc-13 homolog D)
- CTTN (cortactin)
- TBCC (tubulin folding cofactor C)
- VWF (von Willebrand factor)
- EPHA3 (EPH receptor A3)
- CAPNS1 (calpain small subunit 1)
- RAB4A (RAB4A, member RAS oncogene family)
- MAP3K4 (mitogen-activated protein kinase kinase kinase 4)
- ANKRD10 (ankyrin repeat domain 10)
- CCS (copper chaperone for superoxide dismutase)
- PTK2 (protein tyrosine kinase 2)
- TREM1 (triggering receptor expressed on myeloid cells 1)
- E2F2 (E2F transcription factor 2)
- SH3D19 (SH3 domain containing 19)
- RPP40 (ribonuclease P/MRP subunit p40)
- E2F8 (E2F transcription factor 8)
- NCOA3 (nuclear receptor coactivator 3)
- SOX18 (SRY-box transcription factor 18)
- ITGB6 (integrin subunit beta 6)
- STK17B (serine/threonine kinase 17b)
- CDPF1 (cysteine rich DPF motif domain containing 1)
- LPAR2 (lysophosphatidic acid receptor 2)
- FZD4 (frizzled class receptor 4)
- ITM2A (integral membrane protein 2A)
- MGAT4A (alpha-1,3-mannosyl-glycoprotein 4-beta-N-acetylglucosaminyltransferase A)
- LHX2 (LIM homeobox 2)
- NUP133 (nucleoporin 133)
- MOK (MOK protein kinase)
- ADRB2 (adrenoceptor beta 2)
- ADRA1D (adrenoceptor alpha 1D)
- LILRA5 (leukocyte immunoglobulin like receptor A5)
- TRIM36 (tripartite motif containing 36)
- CPA1 (carboxypeptidase A1)
- SLC24A4 (solute carrier family 24 member 4)
- GABRR1 (gamma-aminobutyric acid type A receptor subunit rho1)
- VTCN1 (V-set domain containing T cell activation inhibitor 1)
- ABLIM1 (actin binding LIM protein 1)
- GRHL2 (grainyhead like transcription factor 2)
- BPNT2 (3'(2'), 5'-bisphosphate nucleotidase 2)
- H2AC4 (H2A clustered histone 4)
- CDK9 (cyclin dependent kinase 9)
- NPTXR (neuronal pentraxin receptor)
- JAK1 (Janus kinase 1)
- IKZF3 (IKAROS family zinc finger 3)
- PTPN9 (protein tyrosine phosphatase non-receptor type 9)
- ZNF460 (zinc finger protein 460)
- RFC5 (replication factor C subunit 5)
- PREB (prolactin regulatory element binding)
- DHDDS (dehydrodolichyl diphosphate synthase subunit)
- MEF2B (myocyte enhancer factor 2B)
- MELK (maternal embryonic leucine zipper kinase)
- SH3GL3 (SH3 domain containing GRB2 like 3, endophilin A3)
- PYCR3 (pyrroline-5-carboxylate reductase 3)
- KIAA0319 (KIAA0319)
- PHKG2 (phosphorylase kinase catalytic subunit gamma 2)
- PRKCB (protein kinase C beta)
- FIRRM (FIGNL1 interacting regulator of recombination and mitosis)
- TDRKH (tudor and KH domain containing)

Decreased expression (86):
CD320, CDC25B, YTHDF1, LRPAP1, C2CD5, PCNA, ZW10, DERA, HERPUD1, PPP2R5E, NRIP1, CCNB2, TLR4, TMEM109, XPO7, CASP3, PLEKHJ1, SLC25A13, CAB39, HMG20B, NGRN, GSTM2, PECR, DNMT1, RPS5,
LHB, NT5DC2, MTFR1, TBC1D8B, MVP, BLMH, APBA3, MTA1, CIAPIN1, RBM15B, SPDEF, PLA2G15, NR2F6, CPNE3, RPIA, ROBO1, TCTN1, DUSP14, NDUFA7, VDAC1, ST6GALNAC2, IGF2BP2, NOL11, RNF167, MUC6,
CERK, EDEM1, WASHC4, ALDOC, NLRP4, DCK, HOXA5, POMT2, CXXC4, AEN, PDCD5, PSMC5, IL4R, KCTD2, SLC16A1, SLC1A5, ZDHHC6, ANKLE2, SMC3, COBL, TOMM40, ASCC3, ZNF668, DYRK3, NCK2,
TIMM13, MTHFD1, CHIC2, STK25, PRDM4, GBA3, PIWIL2, DDIT4, PCBP4, MOGAT1, ARFGAP1
